Set: Examining Atrx-Rna Atrx Localization GSE130452 1
Species: Mus musculus
Database: Enrichr library RNAseq Automatic GEO Signatures Mouse
Study: GSE130452
Set type: genes differentially expressed between conditions of a GEO RNA-seq study

Up-regulated or higher (250):
1700001O22Rik, 4930432E11Rik, Abca4, Abcc4, Abcd4, Acot2, Acsbg1, Acsf2, Actn3, Acy3, Adam8, Adamts14, Adh7, Adss1, Agap2, Akr1c18, Alcam, Aldh18a1, Aox1, Apc2, Aqp1, Aqp5, Arhgef2, Arl15, Asns,
Aspa, Aspn, Ass1, Atp2a3, AU021092, Avil, Bard1, BC030500, Blnk, Bphl, C1ql1, C1s1, C3, C920009B18Rik, Ca5b, Ca6, Cacna1g, Cacnb3, Calcoco1, Capn5, Carf, Cbr2, Ccdc125, Ccnd1, Ccnd2,
Cd33, Cd74, Cdsn, Cfh, Chac1, Cldn1, Clic5, Col18a1, Col2a1, Col5a3, Col8a2, Cpeb3, Cryab, Cspg4, Cyb5r1, Cyp4f40, Ddx19b, Dhrs3, Dhrs9, Disp1, Dnm1, Dock8, Dpep1, Dusp18, Echdc3,
Lbp, Eno3, Epha8, Etv1, Eya1, Ezh1, Ezr, Fam20a, Fam53b, Fbxw16, Fbxw22, Fbxw23, Fgfbp1, Fgfr1, Flrt3, Ftl1, Fzd5, Galnt15, Gars1, Gm18757, Gm44245, Gng7, Gpbar1, Gpc1, Gpd1,
Gpr153, Gprc5c, Gpt2, Grb10, Gstm1, Gstm2, Gstm7, H2-DMb2, H60c, Hapln4, Hdac4, Hhipl1, Hspb6, Htra3, Ifi27, Ifi27l2a, Ift140, Igfbp6, Igfbp7, Il20rb, Iqsec2, Itga10, Itgb4, Itgb7, Itgbl1,
Itpr2, Ivd, Kcnk5, Kif14, Kif21b, Kif26a, Klf8, Mafa, Klrg2, Lgals3, Lgals9, Lrrc8d, Ly6a, Ly6c1, Ly6c2, Matn2, Mcu, Mgst3, Mib2, Mroh1, Mylk, Nav1, Nceh1, Ndrg1, Ndrg4,
Neurl1a, Nlrp2, Notch3, Nphp1, Cnp, Npr1, Nqo1, Nxnl1, Olfm1, Onecut2, P2rx3, P3h2, P4ha3, Paqr3, Pax3, Pcdhgb6, Pcdhgb7, Pck2, Pde8a, Pdzd7, Peli3, Phactr1, Pkp1, Plekhb2, Pltp,
Plxdc1, Podxl, Ppbp, Ppl, Prelp, Prob1, Prpf40b, Ptpn7, Pxylp1, Rap1gap, Rapgef3, Rassf2, Rassf5, Repin1, Rfk, Rhox5, Rnpepl1, S100a4, Sardh, Satb2, Sbsn, Scara5, Sdc3, Sec16b, Serpinb1a,
Serpinb8, Serpinf1, Serping1, Sesn2, Spp1, Sgsm1, Sh3d19, Sh3tc2, Shox2, Slc1a4, Slc25a45, Slc27a1, Slc38a7, Slc48a1, Slc6a9, Slc7a5, Slc9a9, Snca, Soat2, Sord, Sp8, Spaca9, Spmip3, Spn, Spon2,
Susd4, Sybu, Sytl1, Tcn2, Tgm2, Tm4sf1, Tmem119, Tmem37, Trib3, Trim35, Trim71, Trp63, Tspyl4, Ucp2, Ugt1a6a, Unc5b, Usp11, Vdr, Zc3hav1, Zfp13, Zfp282, Zfp286, Zfp395, Zfp773, Zfp862-ps

Down-regulated or lower (250):
2510009E07Rik, Abi3bp, Acan, Actr3b, Adam19, Adam22, Adcy3, Adgrg2, Adgrg6, Adgrl2, Aff3, Ak4, Ank2, Antxr1, Hap1, Arfgef3, Arhgap44, Armcx4, Armcx6, Arnt2, Atp8a1, B4galt4, Begain, Bend4, Bicc1,
Bmp6, Boc, Cacna2d1, Cacng7, Cap2, Cbr3, Ccdc122, Ccdc3, Cd200, Cd302, Cd34, Cdh18, Cds1, Cep15, Ces1g, Cfap20dc, Cgnl1, Cgref1, Col4a6, Cox16, Cpeb1, Cpt1c, Crlf1, Cxadr, Cyp7b1,
Dchs1, Decr1, Dkk3, Dlk1, Dnaja4, Dpy19l3, Dusp22, Echdc2, Efnb2, Eid2, Eif4g3, Elapor2, Elavl2, Elmo1, Emilin2, Epas1, Epb41l3, Epha3, Erg, Errfi1, F2rl1, Fam110c, Fam234b, Fbn2, Fbxl16,
Fbxo17, Fgl2, Fhl1, Fjx1, Fkbp7, Fndc4, Fras1, Fsd1, Ftl1-ps1, Ftl2-ps, Gabra3, Galnt11, Gap43, Gask1b, Gjb2, Gli2, Gm11478, Gnai1, Gng11, Gng2, Gnpda2, Gpc4, Gspt2, Hacd4, Hbegf,
Hcn2, Hddc2, Hebp2, Hey2, Hpse, Hs6st2, Hsp25-ps1, Hspb1, Hspb8, Ifih1, Igf1, Igfbp2, Igsf1, Il1rn, Iqgap2, Jam3, Kctd12, Kif5c, Klhl13, Lacc1, Lama4, Larp6, Ldhb, Ldhb-ps, Lifr,
Lmo1, Lonrf3, Lpar4, Lysmd2, Mageh1, Mark1, Medag, Mgat4a, Mgmt, Mgst1, Mlkl, Mpped2, Msrb2, Mtrnr2l7, Nhs, Nid2, Nipal1, Npepl1, Npr3, Nrep, Nsg1, Nuak1, Osbpl6, P3h3, Panx1,
Papss2, Pard6g, Pcsk6, Pde3b, Pde5a, Pdgfc, Pdgfd, Perp, Phactr2, Pir, Pitpnm3, Plcl2, Plpp3, Ccn3, Podxl2, Pogk, Pparg, Ppargc1a, Ppp1r26, Prkaa2, Prrg1, Ptx3, Qpct, Rab15, Reep1,
Rftn1, Rgl3, Rgs17, Rnf128, Rnf144a, Rnf227, Robo1, Ror1, RP23-146N20.3, RP24-77E13.4, Rpl27a-ps4, Rpl28-ps3, Rps19-ps6, Scml2, Sema3a, Serpine1, Sertad4, Setbp1, Sfrp1, Shroom2, Sim2, Sirpa, Slc16a2, Slc27a6, Slc2a10,
Slc35f2, Slc37a1, Slc46a1, Slc7a11, Slco5a1, Smarca1, Smoc1, Snrpn, Srpx2, Steap4, Stk39, Sulf1, Sytl4, Tcaf2, Tchh, Tenm3, Tent5a, Tfpi, Tgfa, Thrb, Thsd7a, Tlcd4, Tmem181a, Tmem45a, Tnfrsf11b,
Tnfrsf19, Tpd52l1, Trim30a, Trim68, Tshz3, Tspan11, Tspan12, Tspan6, Tubb2b, Tusc1, Txndc16, Usp13, Vangl2, Vldlr, Wnk3, Wnt10a, Wnt5a, Wnt5b, Zfp503, Zfp521, Zfp612, Zfp618, Zfp704, Zfp810, Zfp850
